Gene set: RP2
Species: Homo sapiens
Database: Harmonizome dataset CM4AI KOLF21J CRISPRi Gene Perturbation Atlas
Description: retinitis pigmentosa 2 (X-linked recessive). The RP2 locus has been implicated as one cause of X-linked retinitis pigmentosa. The predicted gene product shows homology with human cofactor C, a protein involved in the ultimate step of beta-tubulin folding. Progressive retinal degeneration may therefore be due to the accumulation of incorrectly-folded photoreceptor or neuron-specific tubulin isoforms followed by progressive cell death [provided by RefSeq, Jul 2008] (NCBI Entrez Gene Database, 6102)
Set type: gene perturbation
Association: gene-gene perturbation associations by differential expression of gene A following perturbation of gene B
Measurement: gene expression by RNA-seq

Increased expression (254):
ADGRE3, CLDN16, IL15RA, GDPD3, MORN5, KCNC2, PPP1R3D, LRRC31, GUCY2F, SYT15, TMEM132E, ZFP28, IL11, ULBP3, CDH19, VSTM2A, PRSS38, TMEM171, APOB, DDX60, NPPA, REM2, SMIM41, HIGD1C, CATSPERZ,
MAPRE3, FGL1, PGBDF, MYBPC1, SLC35G5, ZFP57, CARD16, GPR162, TEX13B, GPR55, SPAG8, NTRK2, SLC46A2, CD19, UCP3, MMP20, CYP4F8, MEIG1, SLC39A12, RNF133, LDHC, GRIFIN, ZNF804A, PLA2G10, ERAP2,
KHDC3L, RGPD3, LRG1, RSPO1, SFXN3, ADGB, TRAT1, LCN12, ADAMTSL5, GADL1, BSX, OR2AJ1, PODN, TEX53, RAG2, ALX4, PNLIPRP1, FRG2C, FMO2, GATA1, GATA4, LTK, LTF, BEST2, ZAR1,
IRAG2, LRRC8C-DT, GLYATL1B, AKR1C8, TMEM270, ATP5MGL, GPRASP3, CCN6, DEPP1, TOMT, STYXL2, ABCB11, GPR132, PABPC1L2B, NKX2-6, ACOT1, ELAVL3, ISM2, SLC22A14, SEPTIN14, FOXL1, CFHR3, SIX3, INHBC, NKX2-5,
SAXO5, CCR8, PRRT4, RUNX3, GZMM, IL5, GOLGA7B, ULBP1, MEOX2, SPDYE18, AMY1C, DNAJC5B, KLF1, BAIAP3, PCDHGA4, SLC25A52, OR6C75, NUPR1, IL40, CD177, PDZRN4, EPGN, ASTL, AMER3, MST1,
CBFA2T3, RNF222, FGF18, GCM2, ENDOU, RSPH10B, GOLGA6B, CXCR5, HPD, HSD17B13, CALHM2, CPA2, CEBPE, LRTM2, LCNL1, PSKH2, MAB21L3, POU2AF1, KCNK7, LRRC46, FNDC9, EMP1, TMEM45B, ZC3H11B, GPRC6A,
TAS2R43, ANGPTL3, TMEM215, CDCP2, CEACAM20, CCDC78, DCST1, DRC7, NLRP6, ASCL3, TEX29, CACNG3, LRRC26, ITGAL, IL27, SPATA16, NTN5, ALLC, AMN, PSG3, PADI1, HTR4, PON1, LY96, LRRC38,
CIB4, OCM, IFI35, TTC36, CUBN, DNAH1, H2BC13, LPIN3, S1PR3, MIB2, MSMO1, CLPX, RRP12, FAT3, GRAMD2A, DIMT1, CCNG1, NODAL, GRIP1, TRAPPC13, ADRA2C, DNAJC5G, HMGB2, RFESD, ZC3H10,
PXMP2, TERF1, SPRYD7, ZNF584, PIK3CB, PARD6G, FUNDC1, POU3F2, FAM167A, TENM2, ZCCHC2, SLC25A25, MTFR1, SSR3, CACUL1, VARS1, SPATA6, IFIT1, SGMS2, PRSS53, CCND2, CYLD, PPP1R17, SLC36A4, LDHA,
ADAM28, PRDM7, ANKMY2, CDH1, A4GALT, INHBA, CD101, ZNF624, IL6ST-DT, PCGF1, MDGA1, OXTR, IGF1, SDR42E2, COPS8, TARS3, AGPAT4, NTN1, SLC35A3, STK4, UGGT2, CCT4, FAM13A, VPS52, KIF27,
HCN1, UNC50, IFIH1, WDR12

Decreased expression (109):
- SYT15B (synaptotagmin 15B)
- NRIP2 (nuclear receptor interacting protein 2)
- SLC22A4 (solute carrier family 22 member 4)
- GPR171 (G protein-coupled receptor 171)
- AZIN2 (antizyme inhibitor 2)
- DUSP15 (dual specificity phosphatase 15)
- PRSS51 (serine protease 51)
- TRPM2 (transient receptor potential cation channel subfamily M member 2)
- SCRG1 (stimulator of chondrogenesis 1)
- COL11A2 (collagen type XI alpha 2 chain)
- DISP2 (dispatched RND transporter family member 2)
- TBX22 (T-box transcription factor 22)
- JUNB (JunB proto-oncogene, AP-1 transcription factor subunit)
- NPSR1 (neuropeptide S receptor 1)
- GABRA1 (gamma-aminobutyric acid type A receptor subunit alpha1)
- CXorf65 (chromosome X open reading frame 65)
- PTGER3 (prostaglandin E receptor 3)
- PLIN4 (perilipin 4)
- KLLN (killin, p53 regulated DNA replication inhibitor)
- LMO1 (LIM domain only 1)
- SPAG6 (sperm associated antigen 6)
- AZU1 (azurocidin 1)
- CCL25 (C-C motif chemokine ligand 25)
- TRIM50 (tripartite motif containing 50)
- CD53 (CD53 molecule)
- TEKT3 (tektin 3)
- PCDHAC1 (protocadherin alpha subfamily C, 1)
- HLA-G (major histocompatibility complex, class I, G)
- CCNP (cyclin P)
- CXCL1 (C-X-C motif chemokine ligand 1)
- PEAK3 (PEAK family member 3)
- FKBP6 (FKBP prolyl isomerase family member 6 (inactive))
- MLANA (melan-A)
- KLB (klotho beta)
- GOLGA3 (golgin A3)
- ARHGEF11 (Rho guanine nucleotide exchange factor 11)
- PNMA8A (PNMA family member 8A)
- ZNF16 (zinc finger protein 16)
- CLDN18 (claudin 18)
- EEFSEC (eukaryotic elongation factor, selenocysteine-tRNA specific)
- TPST1 (tyrosylprotein sulfotransferase 1)
- GRIK3 (glutamate ionotropic receptor kainate type subunit 3)
- IVD (isovaleryl-CoA dehydrogenase)
- PSMC4 (proteasome 26S subunit, ATPase 4)
- TRIM17 (tripartite motif containing 17)
- RPL37A (ribosomal protein L37a)
- FBLL1 (fibrillarin like rRNA 2'-O-methyltransferase 1)
- RPLP2 (ribosomal protein lateral stalk subunit P2)
- NIP7 (nucleolar pre-rRNA processing protein NIP7)
- FAM50B (family with sequence similarity 50 member B)
- CHMP6 (charged multivesicular body protein 6)
- TBCD (tubulin folding cofactor D)
- PRR5L (proline rich 5 like)
- NEDD1 (NEDD1 gamma-tubulin ring complex targeting factor)
- WBP2NL (WBP2 N-terminal like)
- PACRG (parkin coregulated)
- DRC2 (dynein regulatory complex subunit 2)
- HLA-DRA (major histocompatibility complex, class II, DR alpha)
- PLA2G4A (phospholipase A2 group IVA)
- ZNF772 (zinc finger protein 772)
- ETV3 (ETS variant transcription factor 3)
- NUDT21 (nudix hydrolase 21)
- ELFN1 (extracellular leucine rich repeat and fibronectin type III domain containing 1)
- LRRTM1 (leucine rich repeat transmembrane neuronal 1)
- VSIG1 (V-set and immunoglobulin domain containing 1)
- PORCN (porcupine O-acyltransferase)
- RAB27B (RAB27B, member RAS oncogene family)
- RPL12 (ribosomal protein L12)
- GNA11 (G protein subunit alpha 11)
- AHDC1 (AT-hook DNA binding motif containing 1)
- CNOT7 (CCR4-NOT transcription complex subunit 7)
- ZNF625 (zinc finger protein 625)
- RAI14 (retinoic acid induced 14)
- RABGAP1 (RAB GTPase activating protein 1)
- HDX (highly divergent homeobox)
- PITPNM3 (PITPNM family member 3)
- TEAD3 (TEA domain transcription factor 3)
- RPS26 (ribosomal protein S26)
- PROCR (protein C receptor)
- SEMA3C (semaphorin 3C)
- KPNA6 (karyopherin subunit alpha 6)
- ZNF681 (zinc finger protein 681)
- GLP1R (glucagon like peptide 1 receptor)
- HENMT1 (HEN methyltransferase 1)
- DHX36 (DEAH-box helicase 36)
- TGDS (TDP-glucose 4,6-dehydratase)
- ANAPC10 (anaphase promoting complex subunit 10)
- GPT2 (glutamic--pyruvic transaminase 2)
- CCNL1 (cyclin L1)
- CEP78 (centrosomal protein 78)
- BNIP3 (BCL2 interacting protein 3)
- GCC1 (GRIP and coiled-coil domain containing 1)
- TUBD1 (tubulin delta 1)
- SCAF1 (SR-related CTD associated factor 1)
- ZBTB2 (zinc finger and BTB domain containing 2)
- VTI1B (vesicle transport through interaction with t-SNAREs 1B)
- MRI1 (methylthioribose-1-phosphate isomerase 1)
- DAXX (death domain associated protein)
- POM121C (POM121 transmembrane nucleoporin C)
- RPIA (ribose 5-phosphate isomerase A)
- ANKRD46 (ankyrin repeat domain 46)
- PSMD5 (proteasome 26S subunit, non-ATPase 5)
- GCSH (glycine cleavage system protein H)
- CASP8 (caspase 8)
- ARID4A (AT-rich interaction domain 4A)
- RPS8 (ribosomal protein S8)
- IRF2 (interferon regulatory factor 2)
- ZBTB4 (zinc finger and BTB domain containing 4)
- PPM1D (protein phosphatase, Mg2+/Mn2+ dependent 1D)
